# Ginkgolide A

Organism: Homo sapiens
Source: Enrichr library Proteomics Drug Atlas 2023
Set type: proteins whose abundance changes after treatment with a compound
Resource: https://www.nature.com/articles/s41587-022-01539-0

Up-regulated or higher (143):
DNAJB9 GPR180 DENND3 COX6B1 ATP8B1 TACSTD2 SLC39A4 LENG9 ZNF114 KLF4 LMOD1 CAPZB ICAM1 RPE PLEKHH2 FHOD3 MAN2A2 DES ENTPD7 KLF2 KIAA1586 SAYSD1 ARL6IP4 SVBP ZBTB6
SH3TC2 ZNF91 HOMER1 ZBTB49 GPATCH4 RAB27A ZNF658 VMA21 DESI2 ZFYVE26 SNAP91 RNF187 HOXB8 PPP3CC TTLL4 FAM86B2 MRPS24 MR1 TP53 TTC39B CLGN GATC RPL26 PIP FAM53C
HYPK TTYH3 UBQLN2 JPT1 TIMM8B INO80D ZNF721 ALKBH7 RAD51D INPP5J DNPEP NABP1 FBXO10 ASB7 ZNF518B TRMT44 RPL36AL CCDC158 JMJD8 TMEM64 ERCC6 TYW2 STEAP3 GPATCH2L RPS6KC1
PLXNB1 ZBED5 SLC29A2 BCL3 WASF2 PDCD7 RPL13A CNTLN MZT2A SCAPER TMSB10 USP12 FMNL1 TP73 ACSM3 NDFIP1 HAUS7 SIPA1L2 ZNF407 HGH1 HSBP1 HRAS ETV3 CPEB2 ZNF707
FAM110A KLHL20 LRRC8D MALSU1 SUCO CCDC77 CTHRC1 ADAM21 RAB38 NUDT14 MTUS2 VAV1 ANTXR1 SEMA4D ZNF691 RPLP1 ELOB TUBD1 NIPA1 ARL16 SH3BP2 FAM135A ZBTB44 SPC24 GPAT2
MAP3K21 FYRD1 ENO1 NCOA6 FGA FJX1 CABLES2 MAGEA2 THUMPD2 RUBCN PRR3 TRAK2 PRF1 PPP1R14B ZNF354B FBRSL1 POMT2 EVA1C

Down-regulated or lower (148):
- FITM2 (fat storage inducing transmembrane protein 2)
- APLF (aprataxin and PNKP like factor)
- ID1 (inhibitor of DNA binding 1)
- TM7SF3 (transmembrane 7 superfamily member 3)
- TPM4 (tropomyosin 4)
- CNEP1R1 (CTD nuclear envelope phosphatase 1 regulatory subunit 1)
- PBX2 (PBX homeobox 2)
- EIF1AX (eukaryotic translation initiation factor 1A X-linked)
- SLC25A4 (solute carrier family 25 member 4)
- E2F2 (E2F transcription factor 2)
- ZSWIM6 (zinc finger SWIM-type containing 6)
- AHI1 (Abelson helper integration site 1)
- HSPG2 (heparan sulfate proteoglycan 2)
- ZCCHC10 (zinc finger CCHC-type containing 10)
- SRCIN1 (SRC kinase signaling inhibitor 1)
- TYSND1 (trypsin like peroxisomal matrix peptidase 1)
- YIF1B (Yip1 interacting factor homolog B, membrane trafficking protein)
- LAGE3 (L antigen family member 3)
- ECHDC3 (enoyl-CoA hydratase domain containing 3)
- MAN2C1 (mannosidase alpha class 2C member 1)
- RBM41 (RNA binding motif protein 41)
- GGT7 (gamma-glutamyltransferase 7)
- TNNI3 (troponin I3, cardiac type)
- MAFF (MAF bZIP transcription factor F)
- S100A5 (S100 calcium binding protein A5)
- TBC1D25 (TBC1 domain family member 25)
- MOCS2 (molybdenum cofactor synthesis 2)
- NR1D2 (nuclear receptor subfamily 1 group D member 2)
- ZNF587 (zinc finger protein 587)
- PEX26 (peroxisomal biogenesis factor 26)
- PLEKHA7 (pleckstrin homology domain containing A7)
- BICRAL (BICRA like chromatin remodeling complex associated protein)
- WTAP (WT1 associated protein)
- CEMIP (cell migration inducing hyaluronidase 1)
- DEDD (death effector domain containing)
- ZNF503 (zinc finger protein 503)
- USP30 (ubiquitin specific peptidase 30)
- LMTK2 (lemur tail kinase 2)
- RNF146 (ring finger protein 146)
- RGL2 (ral guanine nucleotide dissociation stimulator like 2)
- ZFP37 (ZFP37 zinc finger protein)
- TNIP2 (TNFAIP3 interacting protein 2)
- DOCK3 (dedicator of cytokinesis 3)
- PACSIN1 (protein kinase C and casein kinase substrate in neurons 1)
- YPEL5 (yippee like 5)
- CBLC (Cbl proto-oncogene C)
- PES1 (pescadillo ribosomal biogenesis factor 1)
- GPD1 (glycerol-3-phosphate dehydrogenase 1)
- M1AP (meiosis 1 associated protein)
- ZNF317 (zinc finger protein 317)
- CCNQ (cyclin Q)
- BPTF (bromodomain PHD finger transcription factor)
- MTHFD2L (methylenetetrahydrofolate dehydrogenase (NADP+ dependent) 2 like)
- VAMP8 (vesicle associated membrane protein 8)
- GATA2 (GATA binding protein 2)
- GPN2 (GPN-loop GTPase 2)
- TMEM51 (transmembrane protein 51)
- FGFR1OP2 (FGFR1 oncogene partner 2)
- CYP24A1 (cytochrome P450 family 24 subfamily A member 1)
- PHLPP2 (PH domain and leucine rich repeat protein phosphatase 2)
- TIMM22 (translocase of inner mitochondrial membrane 22)
- HEXIM2 (HEXIM P-TEFb complex subunit 2)
- LTN1 (listerin E3 ubiquitin protein ligase 1)
- MIB2 (MIB E3 ubiquitin protein ligase 2)
- BEND7 (BEN domain containing 7)
- PIM1 (Pim-1 proto-oncogene, serine/threonine kinase)
- SEMA4B (semaphorin 4B)
- BAZ2B (bromodomain adjacent to zinc finger domain 2B)
- CAMKK1 (calcium/calmodulin dependent protein kinase kinase 1)
- FBXW4 (F-box and WD repeat domain containing 4)
- ADGRA3 (adhesion G protein-coupled receptor A3)
- LOXL2 (lysyl oxidase like 2)
- TMTC2 (transmembrane O-mannosyltransferase targeting cadherins 2)
- CDK14 (cyclin dependent kinase 14)
- ATF6B (activating transcription factor 6 beta)
- SLC2A13 (solute carrier family 2 member 13)
- POLR2M (RNA polymerase II subunit M)
- CYP1A1 (cytochrome P450 family 1 subfamily A member 1)
- CETN1 (centrin 1)
- NKX2-8 (NK2 homeobox 8)
- MICB (MHC class I polypeptide-related sequence B)
- ALDH8A1 (aldehyde dehydrogenase 8 family member A1)
- SELENOI (selenoprotein I)
- ANKRD13B (ankyrin repeat domain 13B)
- HNRNPK (heterogeneous nuclear ribonucleoprotein K)
- PSMC1 (proteasome 26S subunit, ATPase 1)
- BORCS6 (BLOC-1 related complex subunit 6)
- ZNF444 (zinc finger protein 444)
- MGA (MAX dimerization protein MGA)
- ARHGAP44 (Rho GTPase activating protein 44)
- RASSF5 (Ras association domain family member 5)
- MPV17 (mitochondrial inner membrane protein MPV17)
- TNFRSF10D (TNF receptor superfamily member 10d)
- SLC5A3 (solute carrier family 5 member 3)
- ARHGAP22 (Rho GTPase activating protein 22)
- NAPB (NSF attachment protein beta)
- ANKRD16 (ankyrin repeat domain 16)
- UBOX5 (U-box domain containing 5)
- ZFP64 (ZFP64 zinc finger protein)
- TIMM9 (translocase of inner mitochondrial membrane 9)
- PLEKHA6 (pleckstrin homology domain containing A6)
- PPP1R3D (protein phosphatase 1 regulatory subunit 3D)
- FAT2 (FAT atypical cadherin 2)
- PPM1L (protein phosphatase, Mg2+/Mn2+ dependent 1L)
- TMEM68 (transmembrane protein 68)
- KIAA0232 (KIAA0232)
- SLC10A4 (solute carrier family 10 member 4)
- RNF13 (ring finger protein 13)
- TSPYL2 (TSPY like 2)
- CCDC112 (coiled-coil domain containing 112)
- ATXN7L3 (ataxin 7 like 3)
- PIP4P2 (phosphatidylinositol-4,5-bisphosphate 4-phosphatase 2)
- CFAP58 (cilia and flagella associated protein 58)
- RUNX3 (RUNX family transcription factor 3)
- RFFL (ring finger and FYVE like domain containing E3 ubiquitin protein ligase)
- APOBEC3D (apolipoprotein B mRNA editing enzyme catalytic subunit 3D)
- MAGEE1 (MAGE family member E1)
- NEMP1 (nuclear envelope integral membrane protein 1)
- VCF1 (VCP nuclear cofactor family member 1)
- PCSK9 (proprotein convertase subtilisin/kexin type 9)
- E4F1 (E4F transcription factor 1)
- ZBED4 (zinc finger BED-type containing 4)
- ZSCAN31 (zinc finger and SCAN domain containing 31)
- PWWP3B (PWWP domain containing 3B)
- OGFOD2 (2-oxoglutarate and iron dependent oxygenase domain containing 2)
- MBP (myelin basic protein)
- SLC44A2 (solute carrier family 44 member 2 (CTL2 blood group))
- PECR (peroxisomal trans-2-enoyl-CoA reductase)
- SOX12 (SRY-box transcription factor 12)
- ZNF584 (zinc finger protein 584)
- ZNF414 (zinc finger protein 414)
- PTTG1IP (PTTG1 interacting protein)
- SMAD3 (SMAD family member 3)
- METTL26 (methyltransferase like 26)
- DNAL4 (dynein axonemal light chain 4)
- TAF8 (TATA-box binding protein associated factor 8)
- SYNGR2 (synaptogyrin 2)
- SAMD8 (sterile alpha motif domain containing 8)
- ZNF184 (zinc finger protein 184)
- METTL22 (methyltransferase 22, Kin17 lysine)
- CCDC110 (coiled-coil domain containing 110)
- HLA-F (major histocompatibility complex, class I, F)
- ZBED2 (zinc finger BED-type containing 2)
- ABHD2 (abhydrolase domain containing 2, acylglycerol lipase)
- TRIAP1 (TP53 regulated inhibitor of apoptosis 1)
- ABRAXAS1 (abraxas 1, BRCA1 A complex subunit)
- VWA5A (von Willebrand factor A domain containing 5A)
- GFOD1 (Gfo/Idh/MocA-like oxidoreductase domain containing 1)
